Fine-Tuning Mybl2 Proper Met GSE107578 1
Mus musculus, Enrichr library RNAseq Automatic GEO Signatures Mouse

Study: GSE107578
Set type: genes differentially expressed between conditions of a GEO RNA-seq study

Up-regulated or higher (250):
2610021A01Rik, 2700049A03Rik, Adamts3, Adgrl3, Adtrp, Ak6, Akr1b8, Aldh1a3, Amigo2, Amz1, Anp32a, Arxes1, Asrgl1, Atf2, BC022960, Bcl11a, Bdh1, Bex1, Bex2, Bglap, Brca2, Btaf1, Cacng4, Cadm1, Calm3,
Cbfb, Ccdc39, Ccdc71l, Ccdc92, Cd38, Cds1, Cdv3, Cenpv, Cep76, Cep85, Cerk, Cfap298, Chst2, Cklf, Cmas, Cmpk2, Cmtm6, Cntrob, Coch, Col6a4, Col6a5, Cpm, Crat, Csnk2a1-ps3, Cubn,
Cyp2c55, Dennd5a, Dennd5b, Dnaja1, Dnajb14, Dram1, Dtx4, Dyrk3, Eea1, Erlin1, Ero1b, Etv5, Fam216a, Fam241a, Fam72a, Fcgbpl1, Fgl2, Fhod3, Fmr1, Fosl1, Frat2, Frg1, Garnl3, Gclm, Gdpd1,
Gkap1, Gm10705, GM10719, GM10800, Gm14681, Gm20689, Gm20784, Gm21378, Gm5931, Gm7666, Gm8797, Gm9762, Gmcl1, Gnb4, Gopc, Grin2d, Grip1, Gtf3c4, Hectd2, Hsp90aa1, Hspa2, Hspa4l, Hycc1, Hyls1, Icam1,
Ifnar2, Ift57, Il12rb1, Inpp5d, Jam2, Katnal2, Kcnab3, Kcnk10, Kcnn4, Khdrbs3, Kif3b, Krt6a, Krt6b, Larp1b, Lef1, Lifr, Lonrf3, Lrrc3, Lrrc9, Lrriq1, Lyar, Fez1, Map3k5, Mapk4, Marcksl1,
Mast2, Matcap2, Met, Mfap1a, Mmd, Mmp25, Mmrn2, Mphosph8, Mpi, Msrb2, mt-Nd6, Mtfr2, Mybl2, Myef2, Myh10, Nat3, Nat8l, Nek2, Nmnat2, Nol8, Nop58, Nphp1, Nrk, Nt5c2, Nucleolin,
Nudt4, Nuggc, Nup62cl, Orc2, Otud6b, Palm3, Pcmt1, Pde3b, Pde8a, Peg10, Pkia, Plekhf2, Plin2, Plxnc1, Rbp4, Pomt1, Ppp2r1b, Prlr, Prmt2ip, Prok2, Prokr2, Prom1, Prph, Prps1, Psg16,
Pthlh, Ptk6, Ptpro, Rangrf, Rasgef1c, Rassf3, Reep2, Rims2, Rnf138rt1, Rprd1a, Rragd, Sacs, Scml2, Septin10, Septin5, Sfmbt2, Shc2, Shisa3, Sir2l1, Slamf1, Slc16a10, Slc16a9, Slc25a33, Slc2a5, Slc30a1,
Slc5a8, Slc7a6, Slco1a5, Sms, Snap91, Sord, Sowahc, Spag1, Spata31e2, Spink12, Ssx2ip, St8sia2, Stat4, Steap3, Strbp, Tacc1, Tbc1d12, Tbl2, Tcerg1l, Tcfl5, Tcp11x2, Teddm1b, Thrb, Tmem132d, Tnfrsf19,
Tollip, Trmt6, Tro, Tshr, Tspan12, Tspan2, Ttc29, Ttc9, Ubash3b, Ubl4a, Unc5d, Urb2, Vmn2r29, Wdr44, Wdr47, Wnk3, Wrn, Xk, Ywhaz, Zfp1009, Zfp239, Zfp318, Zfp41, Zfp69, Znhit6

Down-regulated or lower (250):
Lamb2, Chrd, Crocc, Evpl, Krt19, Mrc2, Gpt2, Tub, Nkain4, Rhpn2, AC152063.15, Cdcp1, Col14a1, Dtx1, Plce1, Otog, Plekhg2, Col6a2, Hip1, Per3, Rab3b, Fn1, Khnyn, Bgn, Thbd,
Ssc5d, Abca1, Tk1, Bnc1, Papss1, Hipk2, Coxfa4l2, Neurog3, Tspan8, Oas2, Klk14, Chl1, Ceacam1, Igfbp6, Lmo7, Macrod1, Kif21b, Mgat4a, Ptk7, Grin3a, Rab27a, Wnt2, Serpinb8, Cbr2, Svep1,
Tns2, Frem2, Tfap2c, Arhgef17, Scd1, Lypd2, Sfrp4, Glipr2, Epb41l4b, Slurp1, Cdon, Prrg3, Ctdspl, Plekhg5, Col5a1, Fgfr3, Ccser1, Mcc, Cyp2s1, Igfbp3, Lgr6, Dclk2, Copz2, H2ac23, Grik5,
Elf3, Myot, Bcl9l, Mamdc2, Nav2, Ptgir, Tbx2, Pamr1, Slco2a1, Rtl3, Pdgfrl, Slc2a12, Gm26920, Mgp, Lrig1, Gpc1, Gm19680, Pir, Blvrb, Sv2b, Krt8, Fam20a, Col4a2, Bmf, Lgals3bp,
Gsn, Sirpa, Ces1f, Zfp395, Fbln5, Myl7, Cd34, Cyp26b1, Fgfrl1, Tspan15, Nqo1, Ano1, Btbd2, Col3a1, Gpm6a, Pck2, Fam180a, Celsr2, Sybu, Pdzd7, A4galt, Pdzd2, Rnf213, Igfbp2, Cdc42ep2,
Unc5b, Gata2, Maml2, Tnfaip2, Nt5e, Upk3b, Mgst3, Fndc1, Pdpn, Slc2a1, Ildr2, Cacna1g, Dmd, Pkhd1l1, Pde8b, Spon2, Kmt5c, Col2a1, Sft2d2, Etl4, Sema3f, Lama5, Txnip, Tmem119, Col12a1,
Sema6a, Lamb3, Cavin2, Egln3, Podxl2, Fat4, Pi16, Aldoc, Tnc, Id3, Sorbs3, Trappc9, Pdgfrb, Slc44a1, Klf7, Them5, Rab3il1, Mxra8, Cdh3, Fzd2, Garem1, Ntn4, Cdh1, Serpinf1, Ptprz1,
Heg1, Lynx1, Chst3, Plekha6, C3, Frmd4b, C1ra, Sh3rf2, Kank4, Ackr3, Itgb4, Crip1, Chst15, Zbtb7c, Smpd3, Atp2a3, Cacna2d2, Epas1, Iqsec1, Myadm, Cln6, Mbp, Igfbp5, Ush1c, Serpinh1,
Lhfpl7, Porcn, Ifi27, Nhsl2, Vegfa, Sox6, Tram2, Tll1, Apcdd1, Ccdc80, Angptl2, Parvb, Myb, Pkp1, Fmod, Oasl2, Gpx2, Pnpla3, Nynrin, Itpr3, Fgd2, Rap1gap, Satb2, Col1a2, Aldh1l2,
Pgm2, Muc16, Dcn, Efnb1, Clmb, Epha3, Slc7a3, Plcb1, Ephb3, 9930111J21Rik1, Mmp28, Grina, Aldh3a1, Plekhh3, Nova2, Aqp3, Arhgef6, Ces1d, Atp10a, Sv2c, Aldh1a2, Ccn5, Egr2, Krt80, Atp12a
